Organism: Homo sapiens
Source: Enrichr library L1000 Kinase and GPCR Perturbations
Set type: genes differentially expressed after knockdown, knockout, mutation or overexpression of the named gene
Resource: https://clue.io/

Up-regulated or higher (300):
A4GNT AARS1 ABCB11 ABCC6 ABI3BP ADCY2 ADGRV1 ADH5 ADORA1 AGO4 AHSA1 AKT2 ALPI AMELY APBA1 APPBP2 ARF6 ARHGAP26 ARHGAP32 ARPP19 ASCL3 ASPSCR1 ATRX BAZ2B BCKDHB
BMP10 C2orf68 C3orf36 C8B CA7 CASP10 CCNE2 CDC123 CDH9 CDHR1 CDK20 CDK2AP2 CEBPA CEBPG CENPQ CEP152 CEP57 CERNA1 CFAP46 CFAP70 CFAP74 CHAT CKS2 CNOT4 CNTN5
COQ8B CORT CPEB3 CT62 CTIF CYLC1 CYP2C8 DAGLA DBF4B DDX4 DDX42 DGKB DHX34 DIAPH2-AS1 DIAPH3 DKFZP547G183 DLGAP2 DOP1B DRD3 DYNC1LI2 DYNC2I1 EEF2KMT EFCAB6 EIF2AK2 EIF4E
ELP5 EMC1 EPS15L1 EXTL1 F2 FAM174B FAM204A FAM20B FBN2 FCAR FCF1 FCGR1A FGF21 FHL5 FLJ11292 FNTB FOXH1 FSD1 FSHR GABRA5 GADD45G GALR2 GAP43 GARNL3 GC
GNAT2 GOLGA4 GOLIM4 GORASP2 GPALPP1 GPATCH4 GPLD1 GRK4 GSG1 GTPBP1 GUCY1A2 H1-3 H6PD HAO1 HCG4B HDLBP HMGB3 HOXD3 HRH4 HS3ST3B1 HTR4 IFT88 IL33R IMPG1 INHBE
INTS3 ITFG2 ITPK1 IZUMO4 JPH3 KAT6B KCNV2 KIF25-AS1 KIR2DL4 KLF13 KLHL28 KLK15 KNG1 KPNA1 KRT35 KRTAP2-4 L3MBTL1 LAS1L LGALS13 LIMK2 LINC00472 LOC100130331 LOC220594 LOC389906 LOC92249
MAP2K4 MAPK4 MARK2 MAT1A MCAT MCF2L-AS1 MED9 MEP1B MIA2 MRPL13 MRPS18C MTM1 MYO9B NCDN NCLN NCR2 NEK11 NIPSNAP1 NOX3 NPRL3 NPY2R NSUN7 NXF2 ONECUT1 ONECUT2
OPRL1 OR10C1 OR7A10 PAH PAPOLB PCDH11Y PCDHGB5 PDE11A PID1 PITPNM3 PLCH1 PMCHL1 PNLIPRP2 POLH POU4F3 PPP1R3A PPP1R9A PPP6R2 PRDM14 PRIM2 PRM1 PRR14L PSKH1 PTEN PURA
PURG RAD52 RAPGEF4 RASSF4 RBM22 RFC2 RFPL3S RFX3 RFXAP RPL10A RPL23AP32 SAXO6 SBNO1 SCARB1 SCN8A SEC14L3 SEMA3D SETDB1 SH2B2 SHCBP1L SIAH1 SLC17A2 SLC25A17 SLC4A10 SLC4A5
SLC6A1 SLC7A4 SLCO1B1 SLCO1C1 SMARCA2 SMIM8 SNAPC5 SOX18 SPATA1 SREK1 SSTR4 ST13 SYK TAAR3P TACC2 TAPT1 TAS2R13 TAS2R9 TBX10 TCF25 TF THAP9 THNSL1 TIAM2 TLN2
TMEM143 TMEM177 TMEM8B TOB2 TP53 TP63 TRAPPC10 TRAPPC6A TRIM66 TRPC3 TSBP1 TSGA10 TTBK2 TTLL5 TUBA4B TXLNG UBC UBE2K ULBP1 UNC5C UNG USP27X UTF1 VAV2 VILL
WDHD1 XPNPEP3 YWHAH-AS1 ZBBX ZC3H4 ZER1 ZFP2 ZFPL1 ZIC4 ZMYND10 ZNF133 ZNF154 ZNF214 ZNF254 ZNF33B ZNF355P ZNF44 ZNF471 ZNF682 ZNF695 ZNF7 ZNF770 ZNF771 ZNF79 ZNF839

Down-regulated or lower (300):
TUFM, SMAGP, LUC7L2, VGLL4, CD8A, MAGEA11, CD58, CRYGC, GNA11, TPGS2, TMEM184C, CDC27, MARK3, SLC11A2, FECH, MRPS14, PDE5A, SLC12A4, CEACAM21, PRPF4, PREX2, CLDN4, CRHR2, NPPA, RRP1,
TIMP1, ZNF280A, MRPS18A, CCDC28B, BRPF1, ARID4B, GTF2F2, CACTIN, SSX5, UCP3, GCN1, ZNF35, MRPL40, KCNE4, GDF15, MFSD12, SPSB3, DDX39A, GALNT2, CYREN, HIP1R, FAAH, TRAP1, EDRF1, ASAP3,
KLK2, SAP30L, TCP11L1, BRD2, NAGLU, TUBD1, HOXA4, AVP, RASA3, ZNF696, ALKBH4, CORO1C, ZFP37, CYP27A1, TTC4, S100A13, DNM3, TCP10L3, NPRL2, ADAM19, GNB1L, HTR1D, STUB1, NDRG3, VDAC2,
MISP, SLC30A5, AFF4, RNF121, PPY2P, DUSP7, NOL8, RASAL2, NEUROG1, CYB561D2, MTHFD1, ADGRL1, DRD4, STX2, GJB4, ARHGAP45, NFE2L3, BPESC1, CXCR3, SBNO2, ZNF821, SMAD3, C13ORF41, MDFI, ANK1,
MKRN2, TBX4, CLIP4, ZNF783, RDH8, PLEKHM2, SC5D, PRKRIP1, LRP10, SLC35F6, ZNF157, TINF2, ARVCF, HIVEP3, ADAM8, GABARAPL1, BRAF, CHRNA9, TUBA1A, LRP1, TCF3, MRM1, OPRD1, HNRNPUL2, BAZ2A,
TRAV8-3, CST2, STRA6, EIF2B2, GPR31, TNFRSF14, ENTR1, SMAD9, KIF20B, PRKD1, MGC4859, DSTYK, MIIP, TICAM1, FN1, HCG26, PSMD1, PLEKHH3, DPF3, IKBKE, MAP7D1, PBX2, DCTN2, PANK4, TMEM248,
BLVRA, TRPC4AP, BTF3, PXN, ATR, TCHH, MAFK, HTR6, CACNG1, TNFSF18, FAM171A1, SUN2, ZNF385D, CREM, MMS19, MADD, DNAJB12, SPHK1, FOXF1, ARHGEF10L, PAX5, ABCD4, PSMB5, SORBS2, ARHGAP28,
JPH2, INKA2, MAPK1IP1L, SSX7, DYRK1B, CNGB3, N4BP3, TACSTD2, SRRT, COPS7B, SIGLEC8, GNAI3, UBR4, RIPK2, GLRA1, ABHD6, DNAJC8, MRE11, EXOSC9, FAM182B, SH3BGRL3, DRP2, MAP1B, SFI1, CYP2C19,
TNR, GPATCH3, MRC2, ZBTB22, E2F6, TBXAS1, TRAF2, KAT6A, MUS81, RRBP1, RBMX2, JPT2, NXN, SIGIRR, SNRNP35, POLR2J2, TSSC4, TBC1D29P, ANKZF1, SMAD6, FAM182A, ARHGAP12, PCCA, POLG, DHX38,
IFNA5, TRAPPC3, FAT1, TMEM50A, GPR32, PLAUR, PRKAG2, AKAP6, SLC26A10P, GRM8, COL13A1, USP24, GATA1, MTR, FASTK, DGCR11, KIAA0586, RPL22, GZMM, HDAC5, SF3A2, ADSL, PVR, PSEN2, ZDHHC18,
CABP2, TTC9, STK25, UNC45A, PRKCA, TRIB1, RPP30, TMEM222, PPIF, HPRT1, CEMP1, NOS3, SLC66A1, MET, RBM48, EIF1, SYDE1, SCNN1G, IHH, KIF1C, MYCBP, SLC22A3, GZMH, METTL25B, SLC38A2,
LRRC8E, OGG1, ZFHX4, RGS9, NOL9, PTDSS2, SETMAR, JMJD6, KCTD2, RPS14, PPP1R12A, RALGDS, MTMR1, GYPE, EXD3, VPS16, ELL, TRAF6, DAZAP2, PADI1, APBA3, MAP4, KIF2A, EIF4A3, PFKL

Set: VN1R2 knockdown 96h HEPG2
